GSE120336 1 V 3 TAMOXIFEN MOUSE
Mus musculus, Enrichr library RummaGEO DrugPerturbations 2025

Study: GSE120336
Set type: genes differentially expressed after treatment with a drug or compound
Resource: https://rummageo.com/

Up-regulated or higher (24):
Ahnak2, Ankrd1, Atf3, Ccn2, Cilp, Col8a1, Dctn5, Fat1, Fbln2, Ier5, Il22ra2, Lipg, Mcm6, Ndnf, Osbpl3, Pgr, Plpp1, Qsox1, Raph1, Runx1, S100g, Serpine1, Sumf1, Tmbim1

Down-regulated or lower (15):
Adgrl1, Adi1, Ccdc85c, Dennd4b, Fam78a, Kcng4, Kif1c, Ppp5c, Rmi2, Slc26a6, Smox, Stat5b, Svip, Uaca, Ube3b
